Organism: Rattus norvegicus
Source: Enrichr library DrugMatrix
Set type: genes differentially expressed in rat or human cells and tissues after a compound
Resource: https://ntp.niehs.nih.gov/drugmatrix/

Up-regulated or higher (377):
Abhd8 Acaa2 Acsm2 Acta2 Adora3 Auh Agrn Agxt2 Aif1 Akr1a1 Akr7a3 Alad Alas2 Aldh3a2 Ankrd46 Ankrd9 Anxa5 Apoo Arf4 Arid2 Asic3 Asns Asxl1 Atp1b1 Atp5mc1
Atp5po Atp6ap2 Atp6v1f Baat Banf1 Bcap31 Bdh2 Bri3 Bsg C1qa C1qb C1qbp C1qc Ca2 Calm2 Calm3 Capn15 Casr Cavin3 Ccl2 Ccs Cd63 Cdc42 Cdh1 Cdk11bl1
Cdv3l1 Chac1 Chmp5 Chst10 Churc1 Ciao2b Ciapin1 Cib1 Clcn1 Clta Cltrn Comt Cope Coprs Cpt1a Cryz Cxcl10 Cxcl9 Cyb5a Dapk1 Ddc Ddx6 Decr1 Dennd5a Dgkg
Dhrs1 Dio1 Dnajc3 Dnajc8 Dpp7 Dus1l Dync1i2 Eci3 Eif2s1 Eif2s2 Eif3h Eif4a1 Ephx1 Ephx2 Esam Esd Ethe1 Faap24 Fars2 Fbp1 Fbxo9 Fcgr3a Fcgrt Fkbp11 Fmo1
Folr1 Foxa3 Fth1 Fxyd2 G0s2 Gadd45a Gars1 Gclm Gda Gfm1 Ghdc Gjb1 Glb1 Glod5 Glul Glyatl2 Gnmt Gnptg Gpx8 Grhpr Grpel1 Grpel2 Gsr Gss Gstp1
Gstt3 Guk1 Haao Hacl1 Hadhb Hao2 Hddc3 Herpud1 Hmga2 Hprt1 Hrg Hspa2 Hspa5 Hspe1 Iah1 Ibsp Id3 Id4 Idh3g Igfbp2 Igfbp5 Immt Inhbe Irf7 Itm2c
Ivns1abp Jagn1 Kat5 Kcna2 Khk Klk1b3 Krcc1 Krt7 Kti12 Lamtor1 Ldha Lgals3bp Lman1 LOC100125365 LOC120101643 Lrp2 Lrpap1 Ltap1 Mag Manf Map2k5 Mat2b Med1 Mgat3 Mgp
Mmp2 Mogs Mpst Mrpl41 Mrps30 Mrps33 Mrps35 Mrps5 Mrps7 Mtarc1 Nat8f3 Naxe Ndufa3 Ndufs7 Nipsnap1 Nlgn2 Nme2 Nme3 Npc2 Npm1 Nprl2 Nptxr Nrep Nupr1 Oas1k
Odc1 P4hb Pabir1 Palm2akap2 Papss1 Paxx Pbld1 Pccb Pck2 Pcmtd2 Pcsk7 Pdcd2 Pebp1 Perp Pfdn1 Pgap6 Pgcka1 Pgk1 Phpt1 Pkd2 Pklr Pld2 Popdc2 Ppp2cb Ppp4r3a
Prdx1 Prdx2 Prelid1 Prodh2 Prph Prss8 Psat1 Psma1 Psma4 Psma6 Psmb10 Psmb7 Psmc4 Psmd13 Psmd3 Psmd6 Psme1 Psme2 Puf60 Rab11a Rab29 Rai14 Raly Ran Rarres2
Rbbp7 Rbck1 Rbm39 Ren Retreg1 RGD1561181 RGD1564906 RGD1565157 RGD1565889 Rheb Rhoc Rida Rmnd1 Rnase4 Rnasek Rnaset2 Rpl10 Rpl29 Rpl32 Rpl39 Rps10 Rps11 Rps15 Rps17 Rps19
Rps3a Rps5 Rps6 Rps8 Rpsa Rsad2 Rtl8a S100a4 Sar1b Sars1 Sc5d Scn4a Sec11a Sec11c Selenof Septin4 Serp1 Sert1 Shmt2 Skap2 Slc22a12 Slc25a25 Slc25a45 Slc37a4 Slc66a2
Slc7a7 Slpi Smad5 Smagp Smc3 Smim14 Snn Snrnp27 Snrpel1 Snw1 Sod1 Sparc Spp1 Spp2 Ssna1 Ssr2 St3gal5 Stat3 Stmn1 Sumo3 Tacr1 Tagln2 Taldo1 Tcea3 Tepsin
Terf2ip Tff3 Tgm2 Thap4 Timm10 Timm13 Timm8a1 Tmcc2 Tmed9 Tmem14c Tmem150a Tmem205 Tmem50a Tmem50b Tmlhe Tnc Tnf Tnfsf12 Tns1 Tomm22 Tpd52l2 Tpt1 Trappc1 Trappc2 Trappc5
Trappc6a Triobp Tsc22d4 Tst Ttc1 Txndc15 Txnip Tyrobp Ube2b Ube2j2 Uckl1 Ugdh Umod Use1 Usp18 Usp2 Usp21 Vdac3 Vkorc1 Vmp1 Vps25 Vps29 Vps51 Wsb2 Ybx3
Yipf5 Ywhah

Down-regulated or lower (223):
Echdc2 Gsta3 Zfp787 Pxmp4 Marcksl1 Gpx3 Apcs Wfdc2 Coa4 S100a16 Nubp1 LOC690109 Rack1 Gatm Aadat Arl15 Fbln5 Coa5 Fads1 Egf Defb1 Cdk19 Pgrmc1 Kifc1 Slco1a1
LOC312678 Ppp1cc Aimp1 Phb2 Pdcd6ip RT1-Da Rac1 Eef1b2 Ermp1 Hmgn1 Idi1 Cbr4 Sypl1 Tmem183a Rexo4 Txn1 Tceal9 Ccl6 Ptgr2 Pyroxd2 Cisd1 Slc29a3 Ndrg1 Kiaa1191 Acadl
Dnpep Rpl6 Plod2 Sesn1 Cpeb4 Cmpk1 LOC685548 Ddx50 Bkgd Lamp1 Bckdk Nherf1 Nnt Vamp5 Mrpl53 Smpd1 Calb1 Acss2 Mpp1 Atp5f1c Samd4b Slc16a1 Apoe LOC103690178 Ndufa10l1
Ak4 Plekhb2 Cbs Hpgd Tefm Sdf2l1 Uap1l1 Epb41l4a Gk Ddx54 Pkig Ugp2 Gbe1 Echs1 Dcn Canx Tab1 Lage3 Manba Ly86 Dst Prr14l Coq8b Selenop Uqcrc2
Tmbim6 Slc35b3 Serf2 Igfbp3 Mpc1 Atp5f1d Gatad1 Abhd14b Mtch2 Gdi2 Atp5mc2 Rassf1 Epcam Slco1a8 Cdc50a Mal2 Magt1 Peds1 Inmt Atrnl1 Fahd2a Pdk2 Snx5 Ndufa5 Rfc2
Aspg Ankrd52 Bckdhb C17h6orf62-ps1 Samd9 Rpl23 Mccc1 Kpnb1 Pecr Cavin1 Cryab Plbd2 Anpep Acadm Scoc Cycs Scp2 Acads Lyplal1 Kgd4 Ces1c Btbd1 Acy1 Fibp Neu1
Sult1c2a Ahcy Oplah Cd74 Sdhb Arl2bp Tm9sf2 Dmgdh Msrb1 Vdac2 Ncln Cul3 Fbxo22 Nudt4 Dek Ccn2 Dusp7 Ccng1 Dao Dnaja2 Ccni Zmat2 Hadh Mtarc2 Pacsin2
G6pc1 Bnip3l Atp5mc3 Lactb2 Rab11b Lyz2 Secisbp2l Uba3 Pck1 Mrps31 Acox1 Afg3l2 Sharpin Nit1 Atp6v0e2 Lypla1 Dcxr Mrpl16 Bcr Pah Gclc Retsat Sdhd Pnrc1 Etnk1
Rnf114 Rin2 Jkamp Id2 Degs1 Amfr Rhog Nisch Dusp3 Cotl1 Sptbn1 H1f0 Mpnd Tspan3 Hbs1l Bcas2 Aldh6a1 Anapc5 Adra1b Slc25a10 Dnttip2 Tsc22d1 Cndp1

Set: Cyclosporin A-70 mg/kg in Corn Oil-Rat-Kidney-1d
